pparg 21068720 macrophage c57bl6 lof mouse gpl1261 gds4370
Mus musculus, Enrichr library TF-LOF Expression from GEO

Study: GDS4370
Set type: genes differentially expressed after knockdown, knockout, mutation or overexpression of the named gene
Resource: http://www.ncbi.nlm.nih.gov/geo/

Up-regulated or higher (456):
1444250_AT, 1810044D09Rik, 2210411A11Rik, 2610021A01Rik, A530017D24Rik, A730009E18Rik, Abca8a, Abhd14b, Acaa2, Acot2, Acvr2a, Adi1, Aebp2, AI413759, AI467657, AI843639, Ak7, Alg3, Alkbh4, Alkbh6, Anapc5, Ang, Ank3, Ankhd1, Ankrd22,
Anp32a, Apex1, Arap2, Arhgap6, Arl1, Arl13b, Arrb1, Asxl1, Atad3a, Atp10b, Atp1a2, Atp2b1, Atp5if1, Rad54l, AU019852, AV237827, AW543723, Bambi, BB122985, BB254130, BB257743, BB388050, BB430980, BB449626, BB477150,
BB521597, BB530180, BB762499, BC023969, BC030870, Bche, Bcl10, BE133856, BE686439, BG064541, BG066323, BG072079, BG862223, Bhmt2, BM196755, BM209124, BM217632, BM248857, BM942252, Bola3, Btbd7, Bzw1, C030046G05, C1qbp, C86690,
Cacna2d1, Cad, Capg, Cbx5, Ccar2, Ccl19, Ccnb1, Cct3, Cct6a, Cdca4, Cdip1, Cep83, Chek1, Cimap1b, Ckap2, Clec4b1, Cmc2, Cnot10, Cnot11, Coa3, Cog4, Commd10, Comt, Coro1a, Ctso,
Ctss, Cwf19l1, Cxcl9, Cybb, D5Ertd798e, Dalrd3, Dck, Dclk3, Ddi2, Ddx21, Depdc1a, Dis3, Dkc1, Dnajc16, Dpcd, Dpp9, Dsg2, Dtwd1, Dzip3, E2f8, Ecd, Eef1d, Eeig1, Lbp, Ehhadh, Eif2s1,
Eif3a, Eif3i, Elac2, Elavl1, Elmod3, Entpd5, Eogt, Ergic3, Erh, Fabp4, Fahd2a, Fam217b, Fam3c, Fam76b, Fancb, Fbxl3, Fbxw11, Fbxw8, Fdx1, Fgd6, Fgf1, Fmo5, Ftsj3, Fut8, Galnt11,
Galnt15, Gas5, Gclm, Gfer, Gfm1, Gfpt1, Ggact, Ghr, Gins2, Glod4, Gm16409, GM19420, Gm19816, GM20253, Gm3150, Gm7536, Gnl3, Gns, Gpkow, Gpm6a, Gpx2, Grk6, Grwd1, Gspt1, Gtf2ird1,
Gtpbp3, Guf1, Gusb, H2-DMb2, H2bc24, H2bc4, Hccs, Helb, Hipk2, Hsd17b4, Hspe1, Hycc2, Iars1, Ifi209, Ifi211, Ifih1, Ifit2, Ighm, Igkv6-20, Ihh, Ikzf5, Il13ra1, Il22b, Ints2, Ipo5,
Jade1, Jade2, Kdm6b, Kif20b, Klhl12, Klhl9, L3hypdh, L3mbtl3, Lgmn, Lig4, LOC100038947, Ly86, Lypd6, Mab21l4, Magohb, Map1s, Map3k4, Mapk14, Mapk8, Marchf5, Mau2, Mbd5, Mcm2, Mcm6, Med10,
Metap2, Metrnl, Mfsd2a, Mgat3, Mier3, Miga2, Mkrn1, Mmd, Mmrn2, Mob2, Morf4l2, Mrpl13, Mrpl22, Mrpl48, Mrpl54, Mrps12, Mrps17, Mrps18b, Ms4a4d, Msl3, Msr1, Mtap, Mtdh, Mthfd1l, Mthfd2l,
Mtmr10, Mtrex, Mxi1, Mybbp1a, Myl7, Nab1, Naf1, Nck1, Ndc1, Ndfip2, Ndufa12, Ndufb6, Ndufs8, Nedd8, Nelfe, Neo1, Neu1, Nfkbia, Nip7, Nme2, Noc4l, Noxo1, Npas2, Nr2c2, Nsmce1,
Nucks1, Nup85, Nus1, Nutf2-ps1, Opa3, Ormdl1, Ost4, Pa2g4, Pdzd8, Pelp1, Pgd, Pgk1, Pgp, Pgs1, Phb1, Phb2, Pigk, Pigo, Pik3ip1, Pink1, Pitrm1, Pkmyt1, Plaa, Plk1, Pm20d2,
Pml, Pnpla2, Pnpt1, Ppara, Ppargc1a, Pphln1, Ppl, Ppm1a, Ppp1r14b, Pradc1, Prkcz, Prpf19, Prps2, Prrg1, Psip1, Ptges3, Pttg1ip, Pvr, Pycr2, Qars1, Rad51ap1, Ran, Ranbp9, Rbbp7, Rbm14,
Rcc2, Rcor3, Relch, Rfc5, Rhbdl2, Rhob, Riok2, Ripk3, Rnaseh2a, Rnasel, Rnd2, Rnf13, Rnf168, Rnf213, Rorc, Rpa3, Rpf2, Rpl14, Rpl24, Rpn1, Rps13-ps5, Rps2-ps6, Rrm2, Rrp1b, Rsrp1,
Rwdd3, Rwdd4a, Sack1d, Scgn, Scin, Sdad1, Sec22c, Sec61g, Secisbp2l, Sectm1a, Septin6, Serinc3, Serpina3g, Setd1b, Shprh, Sirt2, Slc25a24, Slc25a32, Slc30a10, Slc30a7, Slc39a10, Slc5a9, Slc6a6, Slfn9, Smarca2,
Smc2, Smchd1, Smim33, Snapin, Snrk, Snrnp27, Snrpd2, Snrpe, Snx11, Socs2, Socs3, Sprr2a2, Src, Srm, Srsf1, Srsf6, Ssbp1, Ssh2, Ssr3, Steap2, Sting1, Sulf2, Supv3l1, Syncrip, Taf15,
Taf9-ps, Tars1, Tbc1d24, Tbl1xr1, Tbrg4, Tcf12, Tgm2, Thoc7, Ticrr, Timm13, Tle5, Tmem106b, Tmem185b, Tmem65, Tmpo, Tmx2, Tob2, Tomm20, Top1mt, Top2a, Tpgs2, Tppp, Tril, Trim15, Trim37,
Trim40, Trnau1ap, Tspan17, Ttk, Ttc1, Ttc14, Uba6, Ube2g1, Uchl4, Uggt1, Umps, Unc5b, Urah, Usp36, Vav1, Vegfb, Vps52, Wipf2, Ybx1, Yipf5, Zbtb39, Zc3h4, Zdhhc21, Zfp362, Zfp467,
Zfp593, Zfp991, Zfr, Zxda, Zxdb
